Gene list: CPC013 HEPG2 6H-c8273-10.0
Species: Homo sapiens
Database: Enrichr library LINCS L1000 Chem Pert
Set type: genes differentially expressed after treatment with a drug or compound
Resource: https://clue.io/

Up-regulated or higher (69):
IDH2 CREB1 BTBD3 SYNGR3 IFT74 ZNRF4 ARHGAP35 ARTN LDB3 CD55 PLK1 PLEKHH3 CHD8 RNMT HDC CREM SYK GULP1 EHD3 NXT1 BCLAF1 ACSBG1 TNK2 APOE CACNG5
KCNJ1 SH3BP5 B4GALT1 ASMT CNPY2 CERS4 RAB11FIP2 APBB1 SPAG7 RADX WWOX XPNPEP2 CLCA2 NTRK2 CHRNG SLC5A6 CASP1 GRN CHMP1B SNTB2 ZNF287 TMED10 LAP3 B4GALT4 TCERG1
CEP57 ANP32A ALG6 FZD1 HOMER2 LEPR CALM1 ANGEL2 ADH5 ATP2B1 CACNG4 ATXN7L1 GABRB3 NFATC4 C1orf159 BAIAP2 MVB12B GLUL EIF1B

Down-regulated or lower (48):
ABCC6, ABCC8, ADAMTS8, ANKRD12, B4GALT5, BAD, CA4, CBFA2T2, CCL8, CFAP68, CHN1, COA1, COPS8, CRISP3, CUL4B, DAXX, DNMT1, DPYSL4, ETF1, GINS3, GM2A, GNG5, GTF2E2, HDAC6, HUNK,
HUS1, ICAM3, ICE1, IFT81, IGHM, IPO7, ITGB4, JMJD7, KAZN, KCNG1, KCTD12, KIF17, KIR3DX1, KLHL27, MYCBP2, NALF2, PDPK1, PSMD10, SINHCAF, SPAG1, TGFB1, TMEM267, WASHC3
